Silenced gene: RNF146
Species: Homo sapiens
Database: CM4AI KOLF21J CRISPRi Gene Perturbation Atlas, Harmonizome

Up-regulated genes (225):
ABCA4, ABCC9, ABCD1, ACAD11, ACER1, ACVRL1, ADGRF3, AKNAD1, AMER3, ARHGEF18, ARHGEF25, ARX, AURKC, AXDND1, B3GNT2, B3GNT3, B4GALNT1, BAIAP2L1, BCOR, BICD2, BLACAT1, BSX, C1orf162, C2CD4C, C2CD4D,
C6, C9, C9orf57, CAPS, CASQ2, CATSPERZ, CCL27, CD34, CEP19, CFAP298, CHIT1, CLDN5, CLEC5A, CLEC7A, COL15A1, COLEC12, COPZ2, CST1, DAPK1, DAPP1, DBH, DEFB107B, DGAT2L6, DHRSX, DIRAS2,
DOCK5, DOK2, DYNLL2, ECH1, EDN2, ELN, EMID1, ENDOD1, EPGN, EPHA3, EPS8L3, ERVFRD-1, ETV3L, FABP12, FABP2, FAM228A, FCRLB, FIBCD1, FMOD, FNDC1, FNDC8, FOXD1, FOXD4L4, FOXE3, FUT3,
GAB3, GABBR2, GBA3, GCSAM, GLOD5, GOLGA8H, GOLGA8N, GOLGA8T, GPRASP3, GPX6, GUCY1A1, H1-6, HAND1, HAUS4, HBM, HEPHL1, HIC1, HLA-C, HNF1B, HOOK2, HRH4, HTR6, HUS1B, IDH3G, IL18R1,
IPO8, IQCN, ISL2, ITGAD, KDM4D, KLHDC2, KLK7, KRT40, LACTBL1, LAD1, LCNL1, LDHAL6A, LIN52, LITAFD, LRRC56, LRRC70, MAB21L3, MAG, MEX3D, MROH2B, MRPS22, MS4A12, MT1M, MTRR, MUC13,
MUS81, MUSK, MYMK, NHERF4, NIN, NME9, NOB1, NPAS4, NUPR1, NXPH2, OPRL1, OR2A1, OR2H2, OR2T8, OR51M1, ORC4, ORM1, OTP, OXER1, OXGR1, PARP15, PAX5, PAX6, PCDHB11, PCDHGA3,
PDPN, PGAM2, PGAM4, PHYHIPL, PIN1, PNLIPRP2, PNOC, POTEI, POU4F2, PRB4, PSMB1, PTGS1, PVALEF, RBM20, RBM44, REELD1, REG4, RETREG3, RFPL2, RFPL3, RGS11, RPL18A, RPS19, RSPH10B, RSPO1,
SBSN, SDR9C7, SEL1L2, SELP, SEPTIN5, SIX3, SLC22A14, SLC22A15, SLC39A12, SLF1, SMIM22, SMIM26, SPACA9, SPATA25, SPDYE4, SPOCK2, SSX1, SYCE2, SYNGR4, SYT3, TAF9B, TAFA3, TAS1R1, TBATA, TGM3,
TIMM23B, TMCO2, TMEM271, TNFSF13, TPD52L1, TSSK4, TTLL13, UGP2, UROC1, USP43, VAMP5, VAV1, VN1R1, WNT2, WNT4, XKR9, ZAR1, ZBED6, ZFP92, ZKSCAN4, ZNF648, ZNF674, ZNF676, ZNF80, ZNF844
